Vitamin K4_A-172
Homo sapiens, Harmonizome dataset Tahoe Therapeutics Tahoe 100M Perturbation Atlas

Vitamin K4 perturbation in A-172 cell line (Tahoe Therapeutics)

Set type: drug perturbation
Association: gene-drug perturbation associations by differential expression of gene following drug perturbation
Measurement: gene expression by RNA-seq

Increased expression (100):
KCNMA1, FBN1, FNDC3B, SOD2, DSCAM, DPYSL3, GPC6, PSD3, COL3A1, THBS2, NFE2L1, OGA, SLC22A23, ERRFI1, ARRDC3, SEPTIN9, COL1A2, FTH1, SPTBN1, MYH9, SLC6A6, RHOBTB3, SBF2, BNIP3L, STC1,
ATXN1, MDM2, OPTN, LOX, CLU, ITGB1, ATP13A3, VPS13C, NHS, SLC5A3, TMTC2, GLS2, DCBLD2, NAV2, TMOD1, TRPM7, VEGFA, WDFY1, APP, ARHGEF10, PALM2AKAP2, COG5, FLNB, TXNIP, TNFRSF10B,
MBNL2, C1GALT1, SCD, ZBTB7C, LOXL2, ANKRD36, CYLD, YWHAG, PHC3, ANK2, SDC4, PLEKHA4, RABGAP1L, AFF3, ITSN2, RNMT, ZEB2, YWHAQ, NGLY1, MYO9A, LIFR, SVIL, ELL2, STARD4, CFLAR,
FNBP1L, MICAL2, ARL15, ESYT2, DPYSL2, UMAD1, IRF2BP2, PHF3, NOS1AP, HUWE1, KIAA1217, TGFBR1, STAT3, GOLGA4, XPO1, TRIM22, DYNC1H1, AUTS2, ARFGEF3, LRRC49, YEATS2, SLC35F5, ZBTB20, SMG1, MAN2A1

Decreased expression (100):
- VIM (vimentin)
- SPARC (secreted protein acidic and cysteine rich)
- TMSB10 (thymosin beta 10)
- IGFBP3 (insulin like growth factor binding protein 3)
- PODXL (podocalyxin like)
- ADAMTS6 (ADAM metallopeptidase with thrombospondin type 1 motif 6)
- GAPDH (glyceraldehyde-3-phosphate dehydrogenase)
- MAP1B (microtubule associated protein 1B)
- FN1 (fibronectin 1)
- S100A10 (S100 calcium binding protein A10)
- KCNQ5 (potassium voltage-gated channel subfamily Q member 5)
- CDH13 (cadherin 13)
- PLAT (plasminogen activator, tissue type)
- POTEF (POTE ankyrin domain family member F)
- SUCNR1 (succinate receptor 1)
- S100A6 (S100 calcium binding protein A6)
- DIRAS3 (DIRAS family GTPase 3)
- CSTB (cystatin B)
- LMNA (lamin A/C)
- MT2A (metallothionein 2A)
- COL5A1 (collagen type V alpha 1 chain)
- ABI3BP (ABI family member 3 binding protein)
- TAGLN2 (transgelin 2)
- NAV1 (neuron navigator 1)
- PRSS23 (serine protease 23)
- CACNA2D3 (calcium voltage-gated channel auxiliary subunit alpha2delta 3)
- ZC3HAV1 (zinc finger CCCH-type containing, antiviral 1)
- SLC39A11 (solute carrier family 39 member 11)
- B2M (beta-2-microglobulin)
- SERPINE1 (serpin family E member 1)
- NUCKS1 (nuclear casein kinase and cyclin dependent kinase substrate 1)
- TPM4 (tropomyosin 4)
- PKM (pyruvate kinase M1/2)
- SLC38A1 (solute carrier family 38 member 1)
- HSP90AA1 (heat shock protein 90 alpha family class A member 1)
- COL8A1 (collagen type VIII alpha 1 chain)
- IFIT2 (interferon induced protein with tetratricopeptide repeats 2)
- HLA-B (major histocompatibility complex, class I, B)
- MX2 (MX dynamin like GTPase 2)
- CALR (calreticulin)
- SORBS2 (sorbin and SH3 domain containing 2)
- PTMA (prothymosin alpha)
- IFIT3 (interferon induced protein with tetratricopeptide repeats 3)
- PFN1 (profilin 1)
- LRRC17 (leucine rich repeat containing 17)
- ABL2 (ABL proto-oncogene 2, non-receptor tyrosine kinase)
- TUBB4B (tubulin beta 4B class IVb)
- TIMP2 (TIMP metallopeptidase inhibitor 2)
- IFITM3 (interferon induced transmembrane protein 3)
- IFITM1 (interferon induced transmembrane protein 1)
- RSAD2 (radical S-adenosyl methionine domain containing 2)
- ISG15 (ISG15 ubiquitin like modifier)
- LRRFIP1 (LRR binding FLII interacting protein 1)
- ASPH (aspartate beta-hydroxylase)
- S100A11 (S100 calcium binding protein A11)
- CD59 (CD59 molecule (CD59 blood group))
- SEPTIN7 (septin 7)
- DKK1 (dickkopf Wnt signaling pathway inhibitor 1)
- S100A4 (S100 calcium binding protein A4)
- DCLK2 (doublecortin like kinase 2)
- CYTH3 (cytohesin 3)
- CD99 (CD99 molecule (Xg blood group))
- MARCKS (myristoylated alanine rich protein kinase C substrate)
- SAMD9 (sterile alpha motif domain containing 9)
- IFI6 (interferon alpha inducible protein 6)
- P4HB (prolyl 4-hydroxylase subunit beta)
- KRT81 (keratin 81)
- PGK1 (phosphoglycerate kinase 1)
- TPM1 (tropomyosin 1)
- CCND1 (cyclin D1)
- HSPB1 (heat shock protein family B (small) member 1)
- MAP4K4 (mitogen-activated protein kinase kinase kinase kinase 4)
- ACTG1 (actin gamma 1)
- FLT1 (fms related receptor tyrosine kinase 1)
- SPDL1 (spindle apparatus coiled-coil protein 1)
- PBX3 (PBX homeobox 3)
- TRIO (trio Rho guanine nucleotide exchange factor)
- LDHA (lactate dehydrogenase A)
- SEC61G (SEC61 translocon subunit gamma)
- PTPN14 (protein tyrosine phosphatase non-receptor type 14)
- NDRG1 (N-myc downstream regulated 1)
- ALCAM (activated leukocyte cell adhesion molecule)
- ANKRD11 (ankyrin repeat domain 11)
- CDC42EP3 (CDC42 effector protein 3)
- ENO1 (enolase 1)
- DGKG (diacylglycerol kinase gamma)
- IL7R (interleukin 7 receptor)
- TFPI (tissue factor pathway inhibitor)
- RIGI (RNA sensor RIG-I)
- RABGEF1 (RAB guanine nucleotide exchange factor 1)
- SH3KBP1 (SH3 domain containing kinase binding protein 1)
- SEMA5A (semaphorin 5A)
- RPS6KA2 (ribosomal protein S6 kinase A2)
- MT1X (metallothionein 1X)
- PLXNA2 (plexin A2)
- EGFR (epidermal growth factor receptor)
- ITGA3 (integrin subunit alpha 3)
- ZFP36L1 (ZFP36 like 1 zinc finger CCCH-type)
- OASL (2'-5'-oligoadenylate synthetase like)
- SMC4 (structural maintenance of chromosomes 4)
